Gene list: CPC006 PC3 24H-menadione-10.0
Species: Homo sapiens
Database: Enrichr library LINCS L1000 Chem Pert
Set type: genes differentially expressed after treatment with a drug or compound
Resource: https://clue.io/

Up-regulated or higher (48):
CASKIN2, DHX9, CYSLTR2, RBM15B, CYP2W1, UBE2C, GLRA3, CPA4, NEU2, JUN, DKFZP434A062, PKP3, ARID1A, FBXO9, C2CD5, IL17RC, ERG, CLN3, CCND2, SNCA, ATAD2, GTSE1, ASRGL1, GRM4, ADH5,
PTPRF, PTK2B, JMJD7, AMDHD2, ATF1, ZNF148, IMPDH1, GPD2, CCL25, DNMT3L, CENPN, CA14, RAD50, HNRNPH2, DNAH9, EPOR, EP300, MAIP1, ANKRD12, TNFAIP8, IGF1R, CD81, DYNC2LI1

Down-regulated or lower (30):
- ACAA2 (acetyl-CoA acyltransferase 2)
- ACYP2 (acylphosphatase 2)
- AGO1 (argonaute RISC component 1)
- ARHGAP33 (Rho GTPase activating protein 33)
- BATF (basic leucine zipper ATF-like transcription factor)
- C1RL (complement C1r subcomponent like)
- C2 (complement C2)
- CASK (calcium/calmodulin dependent serine protein kinase)
- CHD8 (chromodomain helicase DNA binding protein 8)
- CIZ1 (CDKN1A interacting zinc finger protein 1)
- CLEC7A (C-type lectin domain containing 7A)
- COL4A3 (collagen type IV alpha 3 chain)
- COPZ1 (coat protein complex I subunit zeta 1)
- CPOX (coproporphyrinogen oxidase)
- CYP2A7 (cytochrome P450 family 2 subfamily A member 7)
- DLG3 (discs large MAGUK scaffold protein 3)
- EGFR (epidermal growth factor receptor)
- EIF5A (eukaryotic translation initiation factor 5A)
- EPS8L2 (EPS8 signaling adaptor L2)
- EZH2 (enhancer of zeste 2 polycomb repressive complex 2 subunit)
- FKBP14 (FKBP prolyl isomerase 14)
- FUT3 (fucosyltransferase 3 (Lewis blood group))
- GDPD5 (glycerophosphodiester phosphodiesterase domain containing 5)
- HBB (hemoglobin subunit beta)
- HSP90B1 (heat shock protein 90 beta family member 1)
- IKBKB (inhibitor of nuclear factor kappa B kinase subunit beta)
- LCOR (ligand dependent nuclear receptor corepressor)
- MCFD2 (multiple coagulation factor deficiency 2, ER cargo receptor complex subunit)
- PSMB1 (proteasome 20S subunit beta 1)
- RENBP (renin binding protein)
